BRD-K03857568_1-Methyl-3-nitro-4-p-tolylsulfanyl-1H-quinolin-2-one BRD-K03857568_PC3_6.0_h_10.0_um
Homo sapiens, Harmonizome dataset LINCS L1000 CMAP Signatures of Differentially Expressed Genes for Small Molecules

Set type: small molecule perturbation
Association: gene-small molecule associations by differential expression of gene following small molecule perturbation
Measurement: gene expression by L1000 assay

Increased expression (38):
- HSPA1A (heat shock protein family A (Hsp70) member 1A)
- KLF4 (KLF transcription factor 4)
- S100P (S100 calcium binding protein P)
- PLK2 (polo like kinase 2)
- HSPH1 (heat shock protein family H (Hsp110) member 1)
- HSPA2 (heat shock protein family A (Hsp70) member 2)
- HSPB8 (heat shock protein family B (small) member 8)
- SNAI2 (snail family transcriptional repressor 2)
- TIPARP (TCDD inducible poly(ADP-ribose) polymerase)
- HMOX1 (heme oxygenase 1)
- CLCA4 (chloride channel accessory 4)
- DNAJA1 (DnaJ heat shock protein family (Hsp40) member A1)
- MIR22HG (MIR22 host gene)
- NOTCH1 (notch receptor 1)
- HMGCS1 (3-hydroxy-3-methylglutaryl-CoA synthase 1)
- GCLM (glutamate-cysteine ligase modifier subunit)
- TCP1 (t-complex 1)
- THBD (thrombomodulin)
- HSPB1 (heat shock protein family B (small) member 1)
- IL1R2 (interleukin 1 receptor type 2)
- CDKN1A (cyclin dependent kinase inhibitor 1A)
- CA2 (carbonic anhydrase 2)
- CD14 (CD14 molecule)
- DNAJB4 (DnaJ heat shock protein family (Hsp40) member B4)
- HSPA4L (heat shock protein family A (Hsp70) member 4 like)
- HLA-DQA1 (major histocompatibility complex, class II, DQ alpha 1)
- IER5 (immediate early response 5)
- HSPD1 (heat shock protein family D (Hsp60) member 1)
- 1060P11.3
- CRYAB (crystallin alpha B)
- CASP7 (caspase 7)
- BAG3 (BAG cochaperone 3)
- ZFAND5 (zinc finger AN1-type containing 5)
- DNAJB9 (DnaJ heat shock protein family (Hsp40) member B9)
- PPP1R15A (protein phosphatase 1 regulatory subunit 15A)
- DNAJB1 (DnaJ heat shock protein family (Hsp40) member B1)
- HSPA6 (heat shock protein family A (Hsp70) member 6)
- HERPUD1 (homocysteine inducible ER protein with ubiquitin like domain 1)

Decreased expression (5):
- RTN1 (reticulon 1)
- PCP4 (Purkinje cell protein 4)
- CD200 (CD200 molecule)
- ALCAM (activated leukocyte cell adhesion molecule)
- GSDME (gasdermin E)
